BF-49-IA57_0.1uM
Homo sapiens, Harmonizome dataset NIBR DRUG-seq U2OS MoA Box Gene Expression Profiles

Dose=0.1uM, N-Hydroxyphthalimide, Ribonucleoside-Diphosphate Reductase Inhibitors targeting RRM1, GABRA1, RRM2 (Novartis, 10665)

Link: https://pubchem.ncbi.nlm.nih.gov/compound/10665
Set type: drug perturbation
Association: gene-drug perturbation associations by differential expression of gene following drug perturbation
Measurement: gene expression by RNA-seq

Increased expression (5):
- ZMPSTE24 (zinc metallopeptidase STE24)
- COX8A (cytochrome c oxidase subunit 8A)
- RPL18A (ribosomal protein L18a)
- RPL28 (ribosomal protein L28)
- PPDPF (pancreatic progenitor cell differentiation and proliferation factor)

Decreased expression (2):
- TOP2B (DNA topoisomerase II beta)
- EIF3I (eukaryotic translation initiation factor 3 subunit I)
